Organism: Homo sapiens
Source: Enrichr library LINCS L1000 Chem Pert
Set type: genes differentially expressed after treatment with a drug or compound
Resource: https://clue.io/

Up-regulated or higher (21):
HOPX, HOXC6, TFF1, XPNPEP1, CDKN1C, TSPAN13, DKK1, EPHA3, CAPG, TSPAN8, ASS1, GNB5, LAMP5, KCNJ16, SLC11A2, ADD3, DNAJC12, IKZF1, TNFSF10, CYBA, ATP6V1D

Down-regulated or lower (42):
- TAGLN2 (transgelin 2)
- CD163 (CD163 molecule)
- LPAR6 (lysophosphatidic acid receptor 6)
- PGAM1 (phosphoglycerate mutase 1)
- CD74 (CD74 molecule)
- CA2 (carbonic anhydrase 2)
- CDC42EP3 (CDC42 effector protein 3)
- COL3A1 (collagen type III alpha 1 chain)
- SUPV3L1 (Suv3 like RNA helicase)
- PEA15 (proliferation and apoptosis adaptor protein 15)
- RGS13 (regulator of G protein signaling 13)
- UGT2B17 (UDP glucuronosyltransferase family 2 member B17)
- ENO1 (enolase 1)
- AXL (AXL receptor tyrosine kinase)
- SNX7 (sorting nexin 7)
- TENT4A (terminal nucleotidyltransferase 4A)
- GPNMB (glycoprotein nmb)
- CD14 (CD14 molecule)
- HMGCS2 (3-hydroxy-3-methylglutaryl-CoA synthase 2)
- KCNMA1 (potassium calcium-activated channel subfamily M alpha 1)
- EIF5 (eukaryotic translation initiation factor 5)
- RGCC (regulator of cell cycle)
- CPE (carboxypeptidase E)
- VCAN (versican)
- TFPI2 (tissue factor pathway inhibitor 2)
- ITPKB (inositol-trisphosphate 3-kinase B)
- PGK1 (phosphoglycerate kinase 1)
- CRABP2 (cellular retinoic acid binding protein 2)
- IFI16 (interferon gamma inducible protein 16)
- EGFR (epidermal growth factor receptor)
- AZGP1 (alpha-2-glycoprotein 1, zinc-binding)
- FLT1 (fms related receptor tyrosine kinase 1)
- TSPAN7 (tetraspanin 7)
- NDRG2 (NDRG family member 2)
- SLCO3A1 (solute carrier organic anion transporter family member 3A1)
- CD36 (CD36 molecule (CD36 blood group))
- THBS2 (thrombospondin 2)
- PTGS2 (prostaglandin-endoperoxide synthase 2)
- HLA-DQA1 (major histocompatibility complex, class II, DQ alpha 1)
- ADH1C (alcohol dehydrogenase 1C (class I), gamma polypeptide)
- SLC38A1 (solute carrier family 38 member 1)
- GJA1 (gap junction protein alpha 1)

Set: LJP007 HEPG2 24H-PF-04217903-10
